CPC006 NCIH596 6H-chemistry 2804-10.0
Homo sapiens, Enrichr library LINCS L1000 Chem Pert

Set type: genes differentially expressed after treatment with a drug or compound
Resource: https://clue.io/

Up-regulated or higher (109):
CA6 DOCK9 DKK3 DTNA ADAM10 H3C11 CORO1A STX1A TMCO1 EN1 FBXL12 DNTTIP2 ANKRD36BP2 WASF3 MELK GLRA3 RHOA E2F4 C5 PPID DNAH9 FOSL2 FGF5 ARHGAP33 ERLIN1
RAD50 KIF5C HSP90B1 AAK1 PLA2G2E ATN1 PLXDC1 PLXNA1 CIB2 PAN2 IL15 FMO2 VWA7 ANKRD10 ADAM18 CLN5 NXT1 CACNA1G NQO2 UBE2C RFX1 AMPD1 SPINK2 NOP16 MPIG6B
HTRA1 RIMS2 CEP72 ELAC2 IDE APOE ZNF586 ARHGAP35 TAF4 MNAT1 CD40 TG SYK PPIB FN1 GYG2 CCL18 CACNA2D2 EIF4B HAVCR1 ATP6V0A1 BAP1 HNF4G TLCD3A HOMER2
FOXC2 SH3BP5 ASRGL1 NREP CLDN7 HNRNPH2 DBH AP2S1 CDHR1 KLHL27 IQCH CCL25 AMPD2 DICER1 ERBIN KNL1 DDX28 CACNG5 KXD1 GAS2 PTK2B BSPRY ALDH3A2 FPGS PHGDH
FSCN1 CYP3A43 CDH3 CACNG4 CIAO3 JPT2 PLCB3 AK2 UBQLN2

Down-regulated or lower (83):
- ACAA2 (acetyl-CoA acyltransferase 2)
- ACSBG1 (acyl-CoA synthetase bubblegum family member 1)
- ADO (2-aminoethanethiol dioxygenase)
- AGPAT1 (1-acylglycerol-3-phosphate O-acyltransferase 1)
- ALOX5AP (arachidonate 5-lipoxygenase activating protein)
- ANK2 (ankyrin 2)
- APOC4 (apolipoprotein C4)
- APRT (adenine phosphoribosyltransferase)
- ARHGDIA (Rho GDP dissociation inhibitor alpha)
- ASAP3 (ArfGAP with SH3 domain, ankyrin repeat and PH domain 3)
- ASF1A (anti-silencing function 1A histone chaperone)
- ASGR2 (asialoglycoprotein receptor 2)
- B4GALT7 (beta-1,4-galactosyltransferase 7)
- BAD (BCL2 associated agonist of cell death)
- BHLHE40 (basic helix-loop-helix family member e40)
- BLNK (B cell linker)
- BLOC1S1 (biogenesis of lysosomal organelles complex 1 subunit 1)
- BNC2 (basonuclin zinc finger protein 2)
- BRCA2 (BRCA2 DNA repair associated)
- CARD10 (caspase recruitment domain family member 10)
- CCDC33 (coiled-coil domain containing 33)
- CCDC40 (coiled-coil domain 40 molecular ruler complex subunit)
- CD33 (CD33 molecule)
- CDC14B (cell division cycle 14B)
- CDK16 (cyclin dependent kinase 16)
- CHN2 (chimerin 2)
- COPB2 (coat protein complex I subunit beta 2)
- COPZ1 (coat protein complex I subunit zeta 1)
- CSNK2A1 (casein kinase 2 alpha 1)
- DCAF11 (DDB1 and CUL4 associated factor 11)
- DCAF8 (DDB1 and CUL4 associated factor 8)
- DCP1A (decapping mRNA 1A)
- DDAH1 (dimethylarginine dimethylaminohydrolase 1)
- DENR (density regulated re-initiation and release factor)
- DRD1 (dopamine receptor D1)
- DSP (desmoplakin)
- EDNRA (endothelin receptor type A)
- EHD2 (EH domain containing 2)
- ELK4 (ETS transcription factor ELK4)
- ERAP1 (endoplasmic reticulum aminopeptidase 1)
- ERG28 (ergosterol biosynthesis 28 homolog)
- ETF1 (eukaryotic translation termination factor 1)
- FKBP5 (FKBP prolyl isomerase 5)
- FOXG1 (forkhead box G1)
- FRMPD4 (FERM and PDZ domain containing 4)
- GBE1 (1,4-alpha-glucan branching enzyme 1)
- GFPT1 (glutamine--fructose-6-phosphate transaminase 1)
- GREB1 (growth regulating estrogen receptor binding 1)
- GUSBP11 (GUSB pseudogene 11)
- H2BC8 (H2B clustered histone 8)
- HBS1L (HBS1 like translational GTPase)
- HESX1 (HESX homeobox 1)
- HTT (huntingtin)
- IL16 (interleukin 16)
- IL22RA1 (interleukin 22 receptor subunit alpha 1)
- IL27RA (interleukin 27 receptor subunit alpha)
- KCNH6 (potassium voltage-gated channel subfamily H member 6)
- KDR (kinase insert domain receptor)
- KDSR (3-ketodihydrosphingosine reductase)
- KIAA0509
- LDB1 (LIM domain binding 1)
- LEPR (leptin receptor)
- LINC01565 (long independently transcribed non-coding RNA 1565)
- LPCAT4 (lysophosphatidylcholine acyltransferase 4)
- LYST (lysosomal trafficking regulator)
- MAPKAPK2 (MAPK activated protein kinase 2)
- NAV2 (neuron navigator 2)
- NCK2 (NCK adaptor protein 2)
- NRF1 (nuclear respiratory factor 1)
- NRTN (neurturin)
- NUDT18 (nudix hydrolase 18)
- P2RY14 (purinergic receptor P2Y14)
- P2RY2 (purinergic receptor P2Y2)
- PFKL (phosphofructokinase, liver type)
- PIN1 (peptidylprolyl cis/trans isomerase, NIMA-interacting 1)
- POP4 (POP4 ribonuclease P/MRP subunit)
- PPIA (peptidylprolyl isomerase A)
- PSMG1 (proteasome assembly chaperone 1)
- RAB11FIP2 (RAB11 family interacting protein 2)
- RASGRF1 (Ras protein specific guanine nucleotide releasing factor 1)
- RECK (reversion inducing cysteine rich protein with kazal motifs)
- SLCO5A1 (solute carrier organic anion transporter family member 5A1)
- STX4 (syntaxin 4)
